Organism: Homo sapiens
Source: Enrichr library LINCS L1000 Chem Pert Consensus Sigs
Set type: genes differentially expressed after treatment with a drug or compound
Resource: https://maayanlab.cloud/sigcom-lincs/#/Download

Up-regulated or higher (246):
CMAS, HBB, CEACAM6, TSPYL5, RGS1, RTN2, SFN, HSPB8, FBLN1, DDAH1, DPYSL2, RAB38, MACF1, OXTR, LY96, PLBD1, SLC19A2, LUM, TTC39A, LYPD3, TMEM176B, ADIRF, GTF2IRD1, DPYSL3, S100A7,
CHAC1, CRNN, SPON2, DCN, AKT3, IL1RN, TST, HMGCS1, KRT19, PKIA, IRF7, CD36, PLXNC1, PSAT1, CDC25B, LMCD1, S100A14, CRABP2, MDFIC, ACP5, DHCR24, CD200, SFTPD, SCEL, TMEM45A,
NBL1, ADCY9, PIR, CYP51A1, MFAP4, BASP1, CLGN, GPC4, BEX1, CD55, LAMB3, IFRD1, SUPV3L1, FSTL1, IL13RA2, HK1, SRD5A1, CA2, MOXD1, PLS3, RNASE1, CCL4, G0S2, CBS, S100A2,
EPS8L2, KRT13, ISG15, FZD10, MCUB, PBX3, ASNS, CTH, VLDLR, CDO1, INHBE, LY86, SPON1, DCLK1, FCGR2B, PTX3, NAP1L3, DUSP5, MCTP1, MGLL, CD52, OAS1, GNAS, GPR183, TNFAIP6,
PHLDA1, QPCT, CDH1, CACNA2D2, HPGD, STON1, ASS1, MX1, PNMA2, KRT23, IFIT3, IFI27, FABP5, PTGIS, RSAD2, COCH, JCHAIN, S100A9, SC5D, SPINT1, NMNAT2, XPO7, KRT6A, COL6A1, PTPRD,
PPP1R3C, KRT7, IRF9, SDC1, MDM2, TWIST1, LXN, CCNG2, INHBA, SCD, PLAC8, TBC1D9, PLPPR4, THBS2, AKR1C2, ANOS1, FKBP1B, SPAG16, SLCO4A1, IFI44L, TMEM158, CEACAM5, CD69, S100P, RUFY3,
FCGR2C, LAMP3, UPP1, TRIM22, CYCS, PHLDA2, SLC35E2B, BLVRB, HOPX, MAGI2, NPAS2, PLGRKT, FCGR2A, IFIT1, GDF15, TM4SF1, TRAF5, OAS3, IFI6, HERC5, UCHL1, PCK2, TIMM9, CPA3, ANK2,
CELF2, AHNAK2, TRIM29, F13A1, ANXA4, COL16A1, LAP3, OLFML3, GPNMB, NNMT, PDLIM5, ARHGEF4, MS4A4A, EMP1, ZFPM2, GNG11, CYTIP, NPY1R, DKK3, NAV2, AKR1C1, CCNB2, CYP4B1, RNASE6, PTPRC,
MAP7, SLC39A8, GREM1, CLEC7A, SERPINF1, TUBB6, DST, LYPLA1, C1QB, GSTA4, BCAT1, PLAAT3, ST6GALNAC5, FTH1, MMP19, RND3, BEX4, FGFR3, PPL, HSD17B6, S100A8, CXCL14, MSR1, PLAT, PDLIM3,
ATP2A2, SAMSN1, MSMO1, KRT15, TPBG, DDIT4, HSD11B1, ALOX5, SPG11, IFI44, AP1S2, SQLE, SERPINE1, SHOX2, TXNDC9, GPX2, SLC7A11, CLEC3B, LMO3, OAS2, TSC22D3

Down-regulated or lower (246):
A1CF, ABCG2, ACD, ACTG2, ACTN1, ADA, ADGRE1, ADGRE5, ALDH1A1, ANGPT2, ANO1, APOB, APOC3, ARG1, ARHGDIA, ARHGEF1, ARMCX6, ASF1B, ASRGL1, ATP1A1, ATP6V0E2, AZU1, BAD, BATF, BCL11B,
BPI, BPIFA1, BTNL8, C1QL1, C1QTNF3, C3, CA6, CA9, CALM3, CALR, CAMP, CASP10, CASP7, CCNB1, CD1B, CD1E, CD247, CD34, CD3D, CD3E, CD7, CD74, CD96, CDC20, CDC42,
CDC50A, CDCA3, CEACAM8, CEP55, CHMP6, CLASRP, CLEC11A, CLPTM1, CNOT3, CNOT4, COQ8A, CREB3L2, CRLF1, CSGALNACT1, CTSG, CTSW, CXCL5, CYB5B, CYP1A1, DCBLD2, DEFA4, DHRS3, DLD, DLG5, DLST,
DNAJC7, E2F2, ECI2, EDN3, EFNA1, ELANE, EPX, ERAP2, ERBB4, EXOSC4, F2RL1, FABP6, FADD, FLNA, FOXC1, FPGS, FSD1, FXR1, GCNT1, GFI1, GMDS, GNA11, GNAI2, GNLY, GRB2,
GSTA1, GTPBP8, GYS1, HEY2, HMG20B, HMGB2, HNRNPA0, HOXB6, HOXB7, HOXC10, HOXC6, HP, HSD11B2, HSP90AA1, ID3, IER2, IGFBP2, IGLL1, IKBKE, IL2RG, ITGA6, ITPRID2, JAG1, KCNJ16, KCTD12,
KDELR1, KIF14, KIF20A, KIFC1, LTF, MAGEA11, MAGEA12, MAGEA3, MAGEA6, MAGEB2, MAOB, MAX, MBD2, MECOM, MED1, MIA, MICB, MMP9, MSMB, MSX1, MT1E, MT1F, MT1G, MT1H, MT1HL1,
MT1X, MUC4, MYBL2, NAT1, NEDD9, NFAT5, NFATC3, NHERF1, NKG7, NLRP2, NOTCH1, NR3C1, NRGN, NRN1, NSA2, NUP85, NUSAP1, NXPH4, OLFM4, ORM1, PDE8B, PDP1, PGAM1, PGC, PGLYRP1,
PKMYT1, PLCB1, PLK1, PLOD2, PMP2, POLD1, POLG2, PPP2R1A, PPP5C, PRAME, PRG2, PRKCD, PRKCQ, PRKCSH, PRPF19, PRPF31, PRR15L, PRSS21, PTPN7, RAB11FIP1, RARRES1, RNASE3, RNF167, ROCK1, RPIA,
RPS6KA5, RXRA, SDF2L1, SERPINA3, SF3A2, SFRP1, SH2D2A, SHC1, SHCBP1, SLC12A2, SLC25A1, SLC26A2, SLC2A5, SLC39A6, SMARCD2, SMURF2, SNAP25, SNRPB, SOX10, SOX17, SSX1, STK32B, STX10, SV2A, SYNCRIP,
TARP, TCAF1, TCN1, TESC, TF, TFF3, TGFBR2, TKTL1, TNFSF10, TRH, TRIM28, TXNL4B, UBE2S, VNN1, VTCN1, WFDC2, WWP2, YTHDF1, ZBTB16, ZNF395, ZNF580

Gene set: KHS-101
